Organism: Homo sapiens
Source: Harmonizome dataset NIBR DRUG-seq U2OS MoA Box Gene Expression Profiles
Set type: drug perturbation
Association: gene-drug perturbation associations by differential expression of gene following drug perturbation
Measurement: gene expression by RNA-seq

Increased expression (1):
NME1

Gene list: AE-28-WC14_0.01uM
Dose=0.01uM, Trichlorfon, Butyrylcholinesterase Inhibitors targeting BCHE (Novartis, 5853)
Link: https://pubchem.ncbi.nlm.nih.gov/compound/5853
